KM-03439
Homo sapiens, Enrichr library LINCS L1000 Chem Pert Consensus Sigs

Set type: genes differentially expressed after treatment with a drug or compound
Resource: https://maayanlab.cloud/sigcom-lincs/#/Download

Up-regulated or higher (245):
DCAF10, TFF1, PRKCZ, CEACAM5, MARCKS, GPRC5C, AXIN1, CYP3A5, HLA-DRA, DCAF7, MAOA, FERMT1, FBXO28, MUC2, GZMA, ITGA6, THY1, PDE9A, KRT20, OAS3, KLRK1, EPHB2, STK38, HMGA1, CFB,
ATP10B, DACH1, CLC, EEF1A2, EPS8L3, TRPM4, CDKN1B, SCNN1A, CXCL5, ZNF665, TFF3, PYGB, IRF7, IFIT3, SRPK1, PIGZ, CKS2, CXCL1, NVL, CCNB1, CLIC5, ATP1A1, ZNF611, CAMK2N1, IL32,
AEBP1, COL10A1, FBLN1, LSM5, PCSK1N, DEGS1, F2RL1, OPHN1, GPA33, MME, FIS1, CASP1, TRAF5, RARRES2, FAM171A1, CDH1, TOX3, HAUS2, NTS, HSD17B8, CERS6, DUOX2, RNF128, PF4, PSMB9,
PFKM, KCNQ1, UGT2B15, NPY1R, PPBP, AGR2, S100P, GZMK, BIK, PIK3C2B, DPEP1, TFCP2L1, CXCL10, AREG, FABP1, SDF2L1, AIDA, SCD5, POU2AF1, COX7A1, ARHGEF18, CDCP1, IL7R, SMTN, RNF144A,
MCOLN1, NBL1, BTG2, BCL11A, CNIH4, DAPK1, MISP, CRK, GREM1, SERPING1, TSPYL1, MCL1, SGPP1, CFTR, ASS1, KDM5D, CDH17, CRABP1, MPHOSPH8, ATP8B1, RPS4Y1, UGT2B17, RNF43, SATB1, JCHAIN,
POP5, PHLDA2, SLC44A4, LEF1, MMP3, ARPC3, STEAP1, XK, OLFM4, ITPR3, EHF, CEACAM7, OLFM1, CEACAM6, BEX3, KLK10, PIP5K1B, NUDT4, DDX60, FXYD3, PLEK2, RESF1, TAP1, NPAS2, EPCAM,
CYCS, MZB1, ARHGEF9, SCUBE2, TST, GPRC5A, ZNF160, BCL11B, BSCL2, DSP, GNPTAB, LEFTY1, BTN3A2, GPX2, ATP5F1D, CHRDL1, TSPAN4, CEACAM1, KLF6, PDZK1IP1, WFDC1, ZKSCAN1, SLC3A1, BIRC3, LCN2,
XPO7, TSPAN8, IFI16, EIF1AY, HIP1R, RPIA, IFITM1, CHMP4A, LAMB3, RPS26, LGALS4, VIL1, ANXA3, CA12, APPBP2, NELL2, VPS28, HSD11B2, NOX1, TPD52, OGFOD1, SERINC5, TMPRSS4, ESRP1, AOC1,
PTEN, TGFBR2, ZNF721, LDLRAP1, CES3, MECOM, CLDN7, IFIT1, SYT1, SATB2, PAK1, PRKCB, PRDX2, MX1, TMPRSS3, RAD23B, OGDH, ELOB, PTGER4, HEPH, MRPS16, DGKZ, MMP12, ETS2, LSM7,
BIRC2, CXCL3, SNX1, MYB, AGTR1, MUC13, CXCL11, WT1, RSAD2, IGFBP2, KMT2A, CALD1, GABRE, GTPBP3, CHST1, SDC1, FUS, S100A9, RBM34, AP2A2

Down-regulated or lower (245):
UGCG, DRC9, MAGEA12, PDLIM1, RGS16, TPPP3, LEPROT, AHI1, DNAJC10, BBOF1, CTSZ, SLC2A5, TACSTD2, HSPA1A, WASL, CDKN1A, CREB5, VAPA, ECE1, RHOBTB3, TXNDC9, TXNRD1, DPYD, SCG2, OSBPL9,
KRT7, UCHL1, MT2A, SEC14L2, DNAJB6, CUEDC1, ANKRD10, QKI, GPM6B, DIRAS3, KRT14, OLFML3, PPP4R1, GATM, DMD, BDNF, POFUT2, RRS1, AKR1C1, HSPA6, SERPINH1, EFNB2, GNE, DUSP10, THBS4,
MKNK1, FOXG1, CYB5A, CLDN5, SLC47A1, GRIA2, DBI, CDO1, PON3, PAM, MAGEA4, HAMP, ANXA5, ALDH1A1, PLEKHB1, ACTA1, RBMS1, CNN3, CPD, ATP6V0E2, MLF1, CPNE1, DHRS2, SERPINA3, SCRG1,
SQLE, MAN2A1, SGCE, KRT5, CCL22, DZANK1, LRRC17, P3H2, SFTPB, VOPP1, EMP1, SLC27A3, BBOX1, DKK1, TMEM176A, MYBPC1, LMO2, CHRNA1, CSRP2, CHI3L1, PLAAT3, PEG10, CD70, SCGB1D2, SLC35D1,
LRRN3, GTPBP8, PGAP3, MAGEH1, NRCAM, PDLIM4, APOD, SOX9, ACSS3, CREB3L2, PLPP3, HMOX1, TNFAIP6, CALML5, DIO2, MGP, EFHC1, G6PD, SLC2A1, LIMS1, PFN2, FNDC3B, SERPINA1, SNCA, HERPUD1,
MFAP2, S100A2, SYT17, TOX, DLC1, TBCB, EFHD1, GLUD2, LRIG1, EFR3A, LTF, COL5A2, IGFBP5, SRPX, LOX, DEPP1, EDN3, SRC, CHI3L2, ADCY2, YES1, FBN2, KRT17, SPEN, CCN3,
CX3CR1, GNAS, GFAP, TPBG, INHBB, CALR, CYTL1, CD36, ABCA8, LAT2, SYT11, AQP1, CD40, SLC1A3, HMGCS1, TNFRSF11B, HEY1, NFATC3, FABP4, CD83, VCAM1, SLC75A1, APOC2, CADM1, GABRP,
INSIG1, MAGEA6, MT1HL1, PRDX1, ELOVL5, S100B, FAHD2A, MAMLD1, SC5D, DKK4, KLF9, MEOX2, SLC34A2, MMP7, POLR2I, MT1F, TGFBI, AGT, UBL3, HS2ST1, MSX1, MAOB, NR1D2, IFRD2, SOAT1,
CD302, BEX1, COL9A3, TNC, SMARCA1, F3, MAGEA3, POSTN, TFPI2, TLE4, MT1G, MTA1, EMX2, SFTPA2, RBP1, DLK1, COMT, TAGLN2, AKR1C2, CDH2, HLA-DQB1, UBA2, ZIC1, IGSF3, TTLL7,
TM4SF1, MT1X, FABP7, BCAT1, IFRD1, GLA, DNAJB2, AQP3, PLCB1, GLUD1, RCAN1, MREG, ANXA1, CRISP3, SMC1A, ABAT, PTN, PXDC1, NXT2, AQP4
